IDH1
Homo sapiens, Enrichr library LINCS L1000 CRISPR KO Consensus Sigs

Set type: genes differentially expressed after knockdown, knockout, mutation or overexpression of the named gene
Resource: https://maayanlab.cloud/sigcom-lincs/#/Download

Up-regulated or higher (247):
SLFN12, DSG3, GNG11, TFRC, TNFAIP6, CXCL13, LXN, CAV2, BCL2A1, STAR, WWC1, COXFA4L2, PLCL2, STX7, MCTP1, CLDN10, KRT13, CSF2RB, LYPD3, MME, MID1IP1, ADAMDEC1, IL15, CXCL8, LYPLA1,
EMX2, LY96, UPP1, SYNGR2, SLC31A2, MYBPC1, RSL24D1, CXCL1, GJA1, CA2, LPCAT4, CLC, TUBB6, PI3, ACTA2, RASGRP1, MRPL15, CD200, WTAP, MMP1, GULP1, SRGN, FXYD3, GZMB, TPM2,
GOLT1B, GATA6, MAD2L1, COMMD8, FABP4, LYZ, SPRR3, ALDH1A1, MMP3, ADIRF, CEACAM8, ADA, EREG, ZFAND1, HPGD, CKS2, MORC4, ATP6V1D, TM4SF20, RGCC, PLK1, MGAM, EEF1A2, SLC2A5, PDCD10,
IL1RN, MAGEA3, LOX, ZNHIT3, MRPS12, SERPINB1, CLIC2, SNRPD2, S100P, CHAC1, SPRR1B, CITED2, CDCA4, PERP, CAV1, GREM1, AK4, SERPINB3, DRC9, CFD, COMMD3, G0S2, MMP11, ELANE, TFEC,
MMP9, KRT23, CXCL6, TRIM16, PDZK1IP1, LTF, RHCG, CLEC2B, KRT6B, S100A8, MAGEA6, MCUB, IL32, TAX1BP3, CCK, KRT5, DHRS9, MMP10, KRT19, MRPL12, CKS1B, RGS13, TCN1, KCNJ2, LDB3,
STEAP1, PKM, TM4SF1, STC2, PITX1, SPRR1A, SST, EVI2A, OLFM4, KRT17, CEBPG, TMPRSS11D, SLPI, NDUFB5, VPS72, MB, SPINT2, CRCT1, MS4A3, NUP37, MS4A1, ANXA4, HTRA1, DKK1, KRT15,
MARCKS, ENPP2, MPO, S100A9, UPK1B, IL33R, BICC1, SLC25A46, STXBP2, MMP12, PTX3, HBB, SNX3, DEFA4, RRAGD, TOX, LSM5, CSTA, KRT16, SERPINB5, IL1R2, LOXL2, VLDLR, CALB2, CD34,
LMO4, WNT5A, IDO1, MDFIC, PPIF, CDKN3, AMIGO2, S100A12, CRISP3, ADM, PPP2R3C, CAPZA2, LCN2, RIMBP2, RGS4, TGM1, GABRP, TRAM1, GCH1, TPM4, CALML3, IFT20, SNAPC1, HPRT1, SERPINB2,
AKR1B10, GPNMB, MYH2, CD40, ZDHHC13, VNN1, ASNS, KLK10, EGLN3, EXOSC5, HSPA2, VCAM1, FZD6, DAD1, TNNT1, ZEB2, VBP1, CXCL5, CPA3, DEFB1, CAMP, PSMD10, MYRF, BANK1, ITGAE,
GALNT3, CXCL9, NXT2, SNX7, KRT6A, MNAT1, TRIM29, GCA, EMC6, KRT14, CYB5R4, RHOBTB1, ANXA1, PRTN3, DCK, FABP5, KRT7, KLK6, AKR1C3, SGK1, P2RX5, S100A7

Down-regulated or lower (246):
A2M, ABAT, ABCC3, ABHD2, ACAD8, ACAT1, ACOX2, ACSL3, ACSL5, ADCY1, ADGRA3, AEBP1, AHSG, ALB, ALDH1A3, AMACR, ANXA6, APLP2, APOA2, APOD, ARHGAP29, ARHGDIB, ASCL1, ATP2B4, ATP6V0E2,
BARD1, BCHE, BEX1, BPHL, BPIFA1, BST2, C4BPA, CALCA, CBS, CD320, CD81, CD9, CD99, CEACAM5, CLDN3, CLSTN1, CNPY3, COBL, COL9A2, COL9A3, COLEC12, CP, CPVL, CSAD, CTR9,
CXADR, CXCL14, CYFIP2, CYP1A1, CYP1A2, CYP2E1, CYP39A1, DCLK1, DEGS1, DENND5A, DHDDS, DHFR, DUSP4, EI24, EIF1AY, EIF4H, EIF5A, ENPP1, ERBB3, EXPH5, FABP1, FADS2, FAXDC2, FBXW12, FCGBP,
FKBP5, FN1, FRS2, FXYD6, GAL, GANAB, GLUL, GNA14, GNAS, GNMT, GSTT1, HAUS2, HEATR1, HERC6, HIP1, HMGCS1, HNRNPA3, HPN, HSD17B4, IFI44, IFI44L, IFI6, IFIT1, IGFBP2, IGFBP5,
IRF7, IRF9, IRS2, ISG15, ITIH2, ITPRID2, IVD, KANK1, KANK2, KCND3, KDM5D, KIF1B, LAMA4, LEF1, LGALS3BP, LMO3, LPP, LRP4, MAFB, MAOA, MAOB, MAP1B, MATN2, MCCC2, MDM2,
METRN, MGP, MLEC, MPPED2, MX1, MX2, MXRA5, MYO10, NAP1L4, NAV2, NBPF10, NFATC3, NFIB, NID2, NOTCH2, NOTCH2NLA, NPIPB3, NRN1, NUCKS1, NVL, OAS1, OAS3, OLFM1, PBX3, PCCA,
PCDH9, PCP4, PCYOX1, PER1, PER3, PLEKHB1, PON3, PRKCA, PRUNE2, PSD3, PTCH1, PTP4A2, PTPRN2, PTPRZ1, PYGL, RBPJ, RBPMS, REEP1, REPIN1, RERE, RET, RETREG1, RGN, RNF128, RNF43,
RPS4Y1, RRAGA, RTN1, RXRA, SATB2, SC5D, SCUBE2, SDC3, SELENOP, SERINC5, SERPINA3, SERPINC1, SERPINF1, SFTPA2, SFTPB, SFTPC, SIDT2, SIRT3, SLC26A2, SLC4A4, SLIT2, SMARCA1, SMARCC2, SNX1, SORBS1,
SORBS2, SORL1, SOX11, SPARC, SPOCK1, SPRED2, SRPRA, SRPX, SRSF4, STK10, STK26, SUCO, SYBU, SYT17, TACC2, TAOK3, TCF7, TCTA, TENM1, TENT5A, TF, TGFBI, TGFBR3, THBS4, THOC2,
TIMM17B, TIMP3, TMEM255A, TMT1A, TOMM20, TRAPPC3, TRIM9, TTC39A, TUBA1A, TUBB2A, TUBB2B, TXNIP, UBE4A, USP18, USP47, WEE1, ZBTB16, ZBTB20, ZC3HAV1, ZIC1, ZNF91
